Organism: Homo sapiens
Source: Harmonizome dataset LINCS L1000 CMAP Signatures of Differentially Expressed Genes for Small Molecules
Set type: small molecule perturbation
Association: gene-small molecule associations by differential expression of gene following small molecule perturbation
Measurement: gene expression by L1000 assay

Increased expression (93):
- EGR1 (early growth response 1)
- PDZK1 (PDZ domain containing 1)
- GREB1 (growth regulating estrogen receptor binding 1)
- LYZ (lysozyme)
- PDLIM3 (PDZ and LIM domain 3)
- CDC50B (cell division cycle 50 P4-ATPase accessory subunit B)
- PDGFD (platelet derived growth factor D)
- ADGRF5 (adhesion G protein-coupled receptor F5)
- FHL1 (four and a half LIM domains 1)
- FGFR3 (fibroblast growth factor receptor 3)
- ZMIZ1 (zinc finger MIZ-type containing 1)
- MYBL1 (MYB proto-oncogene like 1)
- FGL2 (fibrinogen like 2)
- NAT8 (N-acetyltransferase 8 (putative))
- THBS2 (thrombospondin 2)
- 1060P11.3
- ECHDC2 (enoyl-CoA hydratase domain containing 2)
- CDCA4 (cell division cycle associated 4)
- HSPA6 (heat shock protein family A (Hsp70) member 6)
- APOB (apolipoprotein B)
- SPRY4 (sprouty RTK signaling antagonist 4)
- CXADR (CXADR cell adhesion molecule)
- CLIC3 (CLIC family member 3)
- SERPINA6 (serpin family A member 6)
- H1-2 (H1.2 linker histone, cluster member)
- TPM4 (tropomyosin 4)
- MAP7 (microtubule associated protein 7)
- IGFBP5 (insulin like growth factor binding protein 5)
- TPBG (trophoblast glycoprotein)
- HOPX (HOP homeobox)
- PLVAP (plasmalemma vesicle associated protein)
- BBOX1 (gamma-butyrobetaine hydroxylase 1)
- MMP9 (matrix metallopeptidase 9)
- CPE (carboxypeptidase E)
- H4C3 (H4 clustered histone 3)
- RGS5 (regulator of G protein signaling 5)
- ZNF91 (zinc finger protein 91)
- TUBB2A (tubulin beta 2A class IIa)
- STC1 (stanniocalcin 1)
- FKBP1B (FKBP prolyl isomerase 1B)
- CELSR2 (cadherin EGF LAG seven-pass G-type receptor 2)
- LOC100505650
- SERPING1 (serpin family G member 1)
- BLNK (B cell linker)
- CHGB (chromogranin B)
- OBSL1 (obscurin like cytoskeletal adaptor 1)
- PCK1 (phosphoenolpyruvate carboxykinase 1)
- RHOBTB3 (Rho related BTB domain containing 3)
- SPARCL1 (SPARC like 1)
- VEGFA (vascular endothelial growth factor A)
- GLUL (glutamate-ammonia ligase)
- NEAT1 (nuclear paraspeckle assembly transcript 1)
- TNNT1 (troponin T1, slow skeletal type)
- MEG3 (maternally expressed 3)
- MMP12 (matrix metallopeptidase 12)
- MEF2C (myocyte enhancer factor 2C)
- ADCY9 (adenylate cyclase 9)
- EZR (ezrin)
- CA2 (carbonic anhydrase 2)
- PLPPR4 (phospholipid phosphatase related 4)
- POSTN (periostin)
- MEIS1 (Meis homeobox 1)
- LGALS1 (galectin 1)
- TYROBP (transmembrane immune signaling adaptor TYROBP)
- SLC27A3 (solute carrier family 27 member 3)
- HSPA1A (heat shock protein family A (Hsp70) member 1A)
- SELENOP (selenoprotein P)
- INSM1 (INSM transcriptional repressor 1)
- IFITM1 (interferon induced transmembrane protein 1)
- ID4 (inhibitor of DNA binding 4)
- LDOC1 (LDOC1 regulator of NFKB signaling)
- RCAN2 (regulator of calcineurin 2)
- MAN2A1 (mannosidase alpha class 2A member 1)
- GRIA2 (glutamate ionotropic receptor AMPA type subunit 2)
- HPN (hepsin)
- TCTA (T cell leukemia translocation altered)
- PACSIN3 (protein kinase C and casein kinase substrate in neurons 3)
- DIO1 (iodothyronine deiodinase 1)
- COL5A2 (collagen type V alpha 2 chain)
- SERPINA1 (serpin family A member 1)
- IGFBP7 (insulin like growth factor binding protein 7)
- ASPN (asporin)
- BEX1 (brain expressed X-linked 1)
- GPNMB (glycoprotein nmb)
- ST6GALNAC5 (ST6 N-acetylgalactosaminide alpha-2,6-sialyltransferase 5)
- A2M (alpha-2-macroglobulin)
- DLK1 (delta like non-canonical Notch ligand 1)
- PCSK1 (proprotein convertase subtilisin/kexin type 1)
- TIMP3 (TIMP metallopeptidase inhibitor 3)
- LGMN (legumain)
- FOS (Fos proto-oncogene, AP-1 transcription factor subunit)
- CALD1 (caldesmon 1)
- ZG16 (zymogen granule protein 16)

Decreased expression (68):
- ACOT9 (acyl-CoA thioesterase 9)
- ADGRE5 (adhesion G protein-coupled receptor E5)
- AKR1B1 (aldo-keto reductase family 1 member B)
- AKR1B10 (aldo-keto reductase family 1 member B10)
- ANXA3 (annexin A3)
- APOD (apolipoprotein D)
- ATP1B1 (ATPase Na+/K+ transporting subunit beta 1)
- CCL2 (C-C motif chemokine ligand 2)
- CD47 (CD47 molecule)
- CDC123 (cell division cycle 123)
- CDC25A (cell division cycle 25A)
- CEACAM5 (CEA cell adhesion molecule 5)
- CEACAM6 (CEA cell adhesion molecule 6)
- CLGN (calmegin)
- CNP (2',3'-cyclic nucleotide 3' phosphodiesterase)
- CXCL1 (C-X-C motif chemokine ligand 1)
- CXCL2 (C-X-C motif chemokine ligand 2)
- CXCL8 (C-X-C motif chemokine ligand 8)
- CYP1B1 (cytochrome P450 family 1 subfamily B member 1)
- CYTL1 (cytokine like 1)
- DCTD (dCMP deaminase)
- DEGS1 (delta 4-desaturase, sphingolipid 1)
- EIF5A (eukaryotic translation initiation factor 5A)
- FA2H (fatty acid 2-hydroxylase)
- FBN1 (fibrillin 1)
- FUT8 (fucosyltransferase 8)
- G0S2 (G0/G1 switch 2)
- GPRC5B (G protein-coupled receptor class C group 5 member B)
- GSTP1 (glutathione S-transferase pi 1)
- HMG20B (high mobility group 20B)
- HMGCS1 (3-hydroxy-3-methylglutaryl-CoA synthase 1)
- IARS2 (isoleucyl-tRNA synthetase 2, mitochondrial)
- IRS2 (insulin receptor substrate 2)
- KCNN4 (potassium calcium-activated channel subfamily N member 4)
- LAMB3 (laminin subunit beta 3)
- LDHB (lactate dehydrogenase B)
- LEF1 (lymphoid enhancer binding factor 1)
- LGALS3BP (galectin 3 binding protein)
- MARCKSL1 (MARCKS like 1)
- MAT2A (methionine adenosyltransferase 2A)
- ME1 (malic enzyme 1)
- MYC (MYC proto-oncogene, bHLH transcription factor)
- NKX3-1 (NK3 homeobox 1)
- NQO1 (NAD(P)H quinone dehydrogenase 1)
- NVL (nuclear VCP like)
- PIR (pirin)
- PLK1 (polo like kinase 1)
- PRDX1 (peroxiredoxin 1)
- PTP4A2 (protein tyrosine phosphatase 4A2)
- RCN1 (reticulocalbin 1)
- RIN2 (Ras and Rab interactor 2)
- RPIA (ribose 5-phosphate isomerase A)
- SELENOW (selenoprotein W)
- SLC7A7 (solute carrier family 7 member 7)
- SPINT2 (serine peptidase inhibitor, Kunitz type 2)
- STK24 (serine/threonine kinase 24)
- TAGLN2 (transgelin 2)
- TCF12 (transcription factor 12)
- TCN1 (transcobalamin 1)
- TGFA (transforming growth factor alpha)
- TM4SF1 (transmembrane 4 L six family member 1)
- TNFRSF10B (TNF receptor superfamily member 10b)
- TPD52L1 (TPD52 like 1)
- TSPAN3 (tetraspanin 3)
- TSPAN8 (tetraspanin 8)
- UBE3C (ubiquitin protein ligase E3C)
- VOPP1 (VOPP1 WW domain binding protein)
- WTAP (WT1 associated protein)

Set: BRD-K28296557_Akt inhibitor IV_SW948_6.0_h_10.0_um
